# GSE210476 11 V 7 RUTAECARPINE HUMAN

Organism: Homo sapiens
Source: Enrichr library RummaGEO DrugPerturbations 2025
Set type: genes differentially expressed after treatment with a drug or compound
Resource: https://rummageo.com/

Up-regulated or higher (138):
SLC7A11, RADIL, FAM20C, BARX1, PSMB2, MAP4K5, GLE1, ELOA, MORC3, GPR68, EOMES, TMEM50A, CYP1B1, NSUN3, PFDN6, DNAJB6, NIBAN2, ATAD2B, NCBP3, RUNX1, PRDM2, RBM15, RBBP6, PSMC3, SELENOK,
CRIM1, NDUFB4, DCAF7, AGPAT3, CARD10, ANXA5, ADGRG1, RNF222, RCBTB2, ABCB1, PSMA2, RSRC2, KLRC1, IL3RA, SLC30A7, BTG2, ASAP1, XYLT1, RHBDD2, DICER1, SOCS3, TET2, KARS1, SLC36A2, LRP12,
SERPINE1, SRP68, TMEM123, IL38, DRGX, SLC5A1, SERPINB7, PTPN6, ABCC3, CDK5RAP1, PPP1R10, HELB, PFDN1, ARID2, SLC35F1, KIT, PKM, P3H1, TALDO1, ERP44, TDRD6, TRAPPC14, POLR3D, ABCC1, MITF,
CCNT2, KRT73, PIAS1, TMEM230, PHGDH, CNMD, FAM184B, ALKBH5, ARHGAP10, DOT1L, ZNF845, C5orf15, SMAD7, UBL4A, ARF4, SLC27A3, ALG2, TAGLN2, ZNF207, CHSY1, PSMA3, ARFGAP3, TACSTD2, CHKA, MCL1,
INPP5B, LRTM2, AFG2B, PSME3IP1, FMR1, TTI1, SRXN1, C2orf80, NT5E, ATP1B2, PSMA5, AIFM2, LARP4B, CMTM6, CMTM2, EMSY, DIP2B, MMP3, TTC4, TNFAIP8, PER2, ACP5, CD40, BCL10, TMEM47,
MINPP1, PHACTR2, S1PR2, MCPH1, PHF8, GTF2E1, TGFA, SNRPG, TSPAN19, GRID1, FOXD4L5, KRT1, ACSL5

Down-regulated or lower (113):
- ABHD14B (abhydrolase domain containing 14B)
- ACSF2 (acyl-CoA synthetase family member 2)
- ADCK2 (aarF domain containing kinase 2)
- ADGRA3 (adhesion G protein-coupled receptor A3)
- AIG1 (androgen induced 1)
- ALDH1A1 (aldehyde dehydrogenase 1 family member A1)
- ALDH3A1 (aldehyde dehydrogenase 3 family member A1)
- ANO5 (anoctamin 5)
- APPL2 (adaptor protein, phosphotyrosine interacting with PH domain and leucine zipper 2)
- ARMCX6 (armadillo repeat containing X-linked 6)
- ARSD (arylsulfatase D)
- ATP13A2 (ATPase cation transporting 13A2)
- B4GALT2 (beta-1,4-galactosyltransferase 2)
- BDH2 (3-hydroxybutyrate dehydrogenase 2)
- BPHL (biphenyl hydrolase like)
- C19orf38 (chromosome 19 open reading frame 38)
- C20orf96 (chromosome 20 open reading frame 96)
- CACFD1 (calcium channel flower domain containing 1)
- CALD1 (caldesmon 1)
- CATSPERT (catsper channel auxiliary subunit tau)
- CCDC9B (coiled-coil domain containing 9B)
- CCNI2 (cyclin I family member 2)
- CD22 (CD22 molecule)
- CDK2AP1 (cyclin dependent kinase 2 associated protein 1)
- CERS1 (ceramide synthase 1)
- CFAP61 (cilia and flagella associated protein 61)
- CIMAP3 (ciliary microtubule associated protein 3)
- CMBL (carboxymethylenebutenolidase homolog)
- CNFN (cornifelin)
- CNGB3 (cyclic nucleotide gated channel subunit beta 3)
- CPA6 (carboxypeptidase A6)
- CPLANE1 (ciliogenesis and planar polarity effector complex subunit 1)
- CPNE9 (copine family member 9)
- CRYL1 (crystallin lambda 1)
- CXADR (CXADR cell adhesion molecule)
- DAND5 (DAN domain BMP antagonist family member 5)
- DPEP2 (dipeptidase 2)
- DYRK4 (dual specificity tyrosine phosphorylation regulated kinase 4)
- EPN2 (epsin 2)
- ERICH5 (glutamate rich 5)
- FAHD2B (fumarylacetoacetate hydrolase domain containing 2B)
- FBXO15 (F-box protein 15)
- FMO1 (flavin containing dimethylaniline monoxygenase 1)
- FTCDNL1 (formiminotransferase cyclodeaminase N-terminal like)
- GLMP (glycosylated lysosomal membrane protein)
- GLOD4 (glyoxalase domain containing 4)
- GPER1 (G protein-coupled estrogen receptor 1)
- GREB1 (growth regulating estrogen receptor binding 1)
- GSTA4 (glutathione S-transferase alpha 4)
- GYPC (glycophorin C (Gerbich blood group))
- HAAO (3-hydroxyanthranilate 3,4-dioxygenase)
- HPGD (15-hydroxyprostaglandin dehydrogenase)
- HPX (hemopexin)
- IQGAP3 (IQ motif containing GTPase activating protein 3)
- IVD (isovaleryl-CoA dehydrogenase)
- IVNS1ABP (influenza virus NS1A binding protein)
- LAMA4 (laminin subunit alpha 4)
- LAMB4 (laminin subunit beta 4)
- LIPH (lipase H)
- MAN2B2 (mannosidase alpha class 2B member 2)
- MANSC4 (MANSC domain containing 4)
- MARCHF2 (membrane associated ring-CH-type finger 2)
- MKRN2OS (MKRN2 opposite strand)
- MTA3 (metastasis associated 1 family member 3)
- MTARC2 (mitochondrial amidoxime reducing component 2)
- MYZAP (myocardial zonula adherens protein)
- NEURL1B (neuralized E3 ubiquitin protein ligase 1B)
- NIPAL2 (NIPA like domain containing 2)
- NLRX1 (NLR family member X1)
- NT5M (5',3'-nucleotidase, mitochondrial)
- OBSL1 (obscurin like cytoskeletal adaptor 1)
- OR2V2 (olfactory receptor family 2 subfamily V member 2)
- PCDHGA7 (protocadherin gamma subfamily A, 7)
- PDE11A (phosphodiesterase 11A)
- PDK2 (pyruvate dehydrogenase kinase 2)
- PEX7 (peroxisomal biogenesis factor 7)
- PGBD5 (piggyBac transposable element derived 5)
- PGM1 (phosphoglucomutase 1)
- PIK3IP1 (phosphoinositide-3-kinase interacting protein 1)
- PLA2G10 (phospholipase A2 group X)
- PLCG1 (phospholipase C gamma 1)
- PLS3 (plastin 3)
- PLXNC1 (plexin C1)
- PMS2 (PMS1 homolog 2, mismatch repair system component)
- PRR5 (proline rich 5)
- PTK2B (protein tyrosine kinase 2 beta)
- PTX3 (pentraxin 3)
- RBKS (ribokinase)
- RIPOR1 (RHO family interacting cell polarization regulator 1)
- ROPN1L (rhophilin associated tail protein 1 like)
- RORC (RAR related orphan receptor C)
- RUBCNL (rubicon like autophagy enhancer)
- SAT2 (spermidine/spermine N1-acetyltransferase family member 2)
- SCAMP5 (secretory carrier membrane protein 5)
- SDC3 (syndecan 3)
- SLC29A2 (solute carrier family 29 member 2)
- SPNS3 (SPNS lysolipid transporter 3, sphingosine-1-phosphate (putative))
- SPON1 (spondin 1)
- STARD13 (StAR related lipid transfer domain containing 13)
- TCTN1 (tectonic family member 1)
- TECR (trans-2,3-enoyl-CoA reductase)
- TMPRSS11D (transmembrane serine protease 11D)
- TMPRSS5 (transmembrane serine protease 5)
- TRAPPC6A (trafficking protein particle complex subunit 6A)
- TTC24 (tetratricopeptide repeat domain 24)
- USP27X (ubiquitin specific peptidase 27 X-linked)
- VWA7 (von Willebrand factor A domain containing 7)
- VWF (von Willebrand factor)
- XPNPEP2 (X-prolyl aminopeptidase 2)
- ZBTB32 (zinc finger and BTB domain containing 32)
- ZMAT3 (zinc finger matrin-type 3)
- ZNF677 (zinc finger protein 677)
- ZNF69 (zinc finger protein 69)

Study: GSE210476
